Organism: Mus musculus
Source: Enrichr library HDSigDB Mouse 2021
Set type: gene signatures collected for Huntington's disease research
Resource: https://www.hdinhd.org/

Genes (46):
Alg12 Asah1 Bmerb1 Borcs7 Brms1l Cdc50a Celf1 Cep192 Col11a1 Coq9 Dnm1 Elmo1 Elp1 Gpm6a Itgb8 Kank2 Mib1 Mx2 Ndfip1 Neat1 Npnt Nr1d2 Otud6b Pam Pja2
Polr2a Prkacb Ptk2b Rack1 Rap1b Reep5 Rell2 Rgs7 Rnf152 Rpl31 Rybp Serpinb9h Slc38a2 Slc7a2 Slc9b2 Tet3 Tmem74 Unc5a Utp14a Zfand5 Zscan25

Set: Genes Down-Regulated In Mbnl2 Binding Sites In Frontal Lobe From Myotonic Dystrophy 1 Patients Vs Healthy Controls GSE68890
Study: GSE68890
